LJP005 MCF10A 24H-radicicol-0.37
Homo sapiens, Enrichr library LINCS L1000 Chem Pert

Set type: genes differentially expressed after treatment with a drug or compound
Resource: https://clue.io/

Up-regulated or higher (162):
ABHD4, ACKR3, ACTG2, ADGRG1, ADIRF, AGR2, AHNAK, AKR1C2, ANXA4, AQP1, AQP3, ARL6IP5, BASP1, BBX, BCL6, BNIP3L, BTG1, C3, CALCOCO1, CAPN1, CBLB, CD59, CDKN1A, CFB, CFD,
CFLAR, CLU, CMAHP, COL21A1, CRYAB, CTSD, CYFIP2, CYP4B1, DDR1, DEFB1, DHRS3, DNAJB2, DSP, EAPP, EFEMP1, EFNA1, FAM13B, FBLN1, FGG, FOXC1, FXYD3, GAA, GABARAPL1, GATA3, GOLGB1,
GPNMB, GSN, GSTZ1, GUSBP3, H2AC6, H2BC12, H2BC5, HEY1, HLA-E, HSPB8, ID2, ID3, ID4, IFI27, IFI6, IFITM1, IGFBP5, IGFBP6, IRF9, ISG15, ITGB4, KDM3A, KIF2C, KRT13, KRT15,
KRT19, KRT5, KRT7, KRT8, KYNU, LAMB2, LAMP2, LGALS3BP, LITAF, LRRC1, LTBP1, LXN, MCAM, MME, MT1F, MUC1, MVP, MX1, NEBL, NMRK1, NOTCH1, NOTCH3, NR3C1, NRCAM, NUPR1,
OBSL1, ORAI3, P4HTM, PBXIP1, PDCD4, PDLIM1, PERP, PIK3C2B, PIK3R3, PLCB1, PLPP1, PLXNB2, PNRC1, PPL, PROM1, PRSS23, PTPN13, RARRES1, RASGRP1, RGS5, RPL31, S100A4, S100P, SCGB1A1, SCNN1A,
SELENBP1, SELENOP, SH3BGRL, SIK1, SLC16A4, SLC1A1, SLC6A8, SMPDL3A, SPINT1, SPTSSA, ST6GALNAC2, STC1, STOM, SULF1, SULT1A1, SYNE2, SYNPO, TACSTD2, TFPI, TMT1A, TNFSF10, TP53, TPM2, TRIM22, TRIM29,
TSC22D3, TUBA1A, TXNIP, UBE2H, UCP2, VCAN, VWA5A, WDR45, WDTC1, XIST, YPEL5, ZNF91

Down-regulated or lower (118):
ANP32E AURKB BDH1 BIN1 BIRC5 BOP1 CCNA2 CCNF CDC25A CDC6 CDC7 CDCA4 CENPU CEP55 CLGN CSE1L DBF4 DDAH1 DNAJC9 DSCC1 DTL DUSP6 ECI2 EGR1 EGR3
EIF4EBP1 EIF5 EMG1 EREG ETV1 EXOSC9 EZH2 FEN1 FOSL1 FOXM1 GAL GINS1 GINS2 H4C3 HBEGF HMGA2 HMGB2 HOMER2 IPO5 KIF18B LAMP5 LBR LMNB1 LTF MAD2L1
MAK16 MCL1 MCM10 MCM2 MCM4 MCM5 MCM6 MTHFD1 MYBL2 MYBPC1 NAV3 NPM3 NPY NRG1 ODC1 PARP2 PCSK1 PHLDA1 PHLDA2 PLK1 PNP POLE2 POLR3G PRIM1 PRSS3
PTX3 RAD51AP1 RANBP1 RFC2 RFC3 RFC4 RFC5 RPL38 RRM2 SERPINE1 SERPINE2 SLC20A1 SNAP25 SNRPB SNRPE SPC25 SPDL1 SPRY2 SPRY4 SRM STEAP1 STMN1 STX1A SUPV3L1 SUV39H1
TACC3 TDO2 TIPIN TMEM158 TMEM97 TMPO TPX2 TRIP13 TSC22D2 TUBB TYMS UAP1 UPP1 USP1 VRK1 WSB2 ZFP36L1 ZWINT
